# CRCGN017_MCF10A.WT.HP_24H:K19

Organism: Homo sapiens
Source: Harmonizome dataset Carcinogenome Chemical Perturbation Carcinogenicity Signatures
Set type: small molecule perturbation
Association: gene-small molecule perturbation associations by differential expression of gene following small molecule perturbation
Measurement: gene expression by L1000 assay

sodium 4-((e)-{5-methoxy-4-[(e)-(4-methoxyphenyl)diazenyl]-2-methylphenyl}diazenyl)benzenesulfonate 99.61 um perturbation at 24 h in MCF10A.WT.HP (Carcinogenome)

Increased expression (31):
- PTGS2 (prostaglandin-endoperoxide synthase 2)
- PPARG (peroxisome proliferator activated receptor gamma)
- CARMIL1 (capping protein regulator and myosin 1 linker 1)
- KDM5D (lysine demethylase 5D)
- EIF1AY (eukaryotic translation initiation factor 1A Y-linked)
- INPP4B (inositol polyphosphate-4-phosphatase type II B)
- FZD7 (frizzled class receptor 7)
- ACAA1 (acetyl-CoA acyltransferase 1)
- SMARCAL1 (SNF2 related chromatin remodeling annealing helicase 1)
- TIPARP (TCDD inducible poly(ADP-ribose) polymerase)
- FBXO7 (F-box protein 7)
- DDX3Y (DEAD-box helicase 3 Y-linked)
- SMYD2 (SET and MYND domain containing 2)
- DDX10 (DEAD-box helicase 10)
- DHRS2 (dehydrogenase/reductase 2)
- ST6GALNAC2 (ST6 N-acetylgalactosaminide alpha-2,6-sialyltransferase 2)
- SLC75A1 (solute carrier family 75 member 1)
- KMT5B (lysine methyltransferase 5B)
- CLOCK (clock circadian regulator)
- ODAM (odontogenic, ameloblast associated)
- CCDC90B (coiled-coil domain containing 90B)
- PYCR1 (pyrroline-5-carboxylate reductase 1)
- GSTK1 (glutathione S-transferase kappa 1)
- ZNF148 (zinc finger protein 148)
- PACSIN3 (protein kinase C and casein kinase substrate in neurons 3)
- ROPN1B (rhophilin associated tail protein 1B)
- SIRAL2 (SIR2 antiphage like 2)
- SLC27A5 (solute carrier family 27 member 5)
- MKRN2 (makorin ring finger protein 2)
- ACY1 (aminoacylase 1)
- PCYT2 (phosphate cytidylyltransferase 2, ethanolamine)

Decreased expression (103):
- DNAJA3 (DnaJ heat shock protein family (Hsp40) member A3)
- LBR (lamin B receptor)
- HAT1 (histone acetyltransferase 1)
- SGK1 (serum/glucocorticoid regulated kinase 1)
- RPIA (ribose 5-phosphate isomerase A)
- LDHD (lactate dehydrogenase D)
- CD58 (CD58 molecule)
- VAT1 (vesicle amine transport 1)
- PRPF4 (pre-mRNA splicing tri-snRNP complex factor PRPF4)
- PPP2R5E (protein phosphatase 2 regulatory subunit B'epsilon)
- SMC1A (structural maintenance of chromosomes 1A)
- PHKA1 (phosphorylase kinase regulatory subunit alpha 1)
- SCTR (secretin receptor)
- THAP11 (THAP domain containing 11)
- CTRC (chymotrypsin C)
- CELA2A (chymotrypsin like elastase 2A)
- CTRB2 (chymotrypsinogen B2)
- WASHC4 (WASH complex subunit 4)
- CTRB1 (chymotrypsinogen B1)
- SLC8B1 (solute carrier family 8 member B1)
- CPA1 (carboxypeptidase A1)
- NGRN (neugrin, neurite outgrowth associated)
- DDX3X (DEAD-box helicase 3 X-linked)
- HOXB2 (homeobox B2)
- CELA3B (chymotrypsin like elastase 3B)
- CELA2B (chymotrypsin like elastase 2B)
- PSMD7 (proteasome 26S subunit, non-ATPase 7)
- DNAJA2 (DnaJ heat shock protein family (Hsp40) member A2)
- TMC5 (transmembrane channel like 5)
- MINDY1 (MINDY lysine 48 deubiquitinase 1)
- OMD (osteomodulin)
- HLA-DMB (major histocompatibility complex, class II, DM beta)
- CTRL (chymotrypsin like)
- TLCD3A (TLC domain containing 3A)
- ARID4B (AT-rich interaction domain 4B)
- SEC24B (SEC24 homolog B, COPII component)
- GCG (glucagon)
- PNLIP (pancreatic lipase)
- THAP4 (THAP domain containing 4)
- CELA3A (chymotrypsin like elastase 3A)
- RBPJL (recombination signal binding protein for immunoglobulin kappa J region like)
- BIRC7 (baculoviral IAP repeat containing 7)
- SSX5 (SSX family member 5)
- MAFK (MAF bZIP transcription factor K)
- GAR1 (GAR1 ribonucleoprotein)
- CDK9 (cyclin dependent kinase 9)
- INS (insulin)
- ENPP4 (ectonucleotide pyrophosphatase/phosphodiesterase 4)
- CXCL14 (C-X-C motif chemokine ligand 14)
- RNLS (renalase, FAD dependent amine oxidase)
- HSPA9 (heat shock protein family A (Hsp70) member 9)
- ETS2 (ETS proto-oncogene 2, transcription factor)
- MTCH1 (mitochondrial carrier 1)
- KLK1 (kallikrein 1)
- LOC124905557 (eukaryotic translation initiation factor 1A, X-chromosomal)
- BASP1 (brain abundant membrane attached signal protein 1)
- MN1 (MN1 proto-oncogene, transcriptional regulator)
- CTSK (cathepsin K)
- PNLIPRP1 (pancreatic lipase related protein 1)
- SNX7 (sorting nexin 7)
- PLA2G1B (phospholipase A2 group IB)
- ADORA2A (adenosine A2a receptor)
- PCMTD2 (protein-L-isoaspartate (D-aspartate) O-methyltransferase domain containing 2)
- SLC52A1 (solute carrier family 52 member 1)
- SLC31A2 (solute carrier family 31 member 2)
- MYH1 (myosin heavy chain 1)
- CLPS (colipase)
- CASKIN2 (CASK interacting protein 2)
- P2RX3 (purinergic receptor P2X 3)
- SERPINI2 (serpin family I member 2)
- MXRA8 (matrix remodeling associated 8)
- MMP11 (matrix metallopeptidase 11)
- PNLIPRP2 (pancreatic lipase related protein 2 (gene/pseudogene))
- ZNF423 (zinc finger protein 423)
- CARTPT (CART prepropeptide)
- DNAJC17 (DnaJ heat shock protein family (Hsp40) member C17)
- PDE8A (phosphodiesterase 8A)
- GRTP1 (growth hormone regulated TBC protein 1)
- POM121 (POM121 transmembrane nucleoporin)
- CAPZA2 (capping actin protein of muscle Z-line subunit alpha 2)
- SV2C (synaptic vesicle glycoprotein 2C)
- CHP2 (calcineurin like EF-hand protein 2)
- ARSL (arylsulfatase L)
- GDF9 (growth differentiation factor 9)
- RGL4 (ral guanine nucleotide dissociation stimulator like 4)
- TM9SF2 (transmembrane 9 superfamily member 2)
- NR4A1 (nuclear receptor subfamily 4 group A member 1)
- SLC66A2 (solute carrier family 66 member 2)
- CPA2 (carboxypeptidase A2)
- MAGEH1 (MAGE family member H1)
- SLC6A3 (solute carrier family 6 member 3)
- DPM1 (dolichyl-phosphate mannosyltransferase subunit 1, catalytic)
- FAM131A (family with sequence similarity 131 member A)
- KDM5C (lysine demethylase 5C)
- ARHGAP4 (Rho GTPase activating protein 4)
- GPRASP1 (G protein-coupled receptor associated sorting protein 1)
- SH2B3 (SH2B adaptor protein 3)
- CIRSR (corepressor of RBPJ and splicing regulator)
- KCNA4 (potassium voltage-gated channel subfamily A member 4)
- ZDHHC11B (zDHHC palmitoyltransferase 11B (putative))
- ARNT2 (aryl hydrocarbon receptor nuclear translocator 2)
- SLC6A11 (solute carrier family 6 member 11)
- WNT8B (Wnt family member 8B)
